Gene set: ABHD6
Organism: Homo sapiens
Source: Harmonizome dataset LINCS L1000 CMAP CRISPR Knockout Consensus Signatures
Set type: gene perturbation
Association: gene-gene associations by differential expression of gene A following perturbation of gene B
Measurement: gene expression by L1000 assay
abhydrolase domain containing 6.  (NCBI Entrez Gene Database, 57406)
Link: https://ncbi.nlm.nih.gov/gene/57406

Increased expression (249):
CXCL2, AEBP1, CCL20, DYNLL1, AGR2, INHBA, CEMIP, LCN2, MAP7, KRT19, NID2, MMP1, QPCT, SLC38A1, COMP, CXCL8, CD9, ASNS, S100A10, TPSAB1, CXCL5, SFRP4, HSPA1A, IL6, EXT1,
TM4SF1, CXCL3, MICAL2, NAMPT, GPX2, HSPG2, FTH1, XIC, MMP7, UCHL1, LRRC15, SHB, TSPYL5, KRT7, SC5D, PIEZO1, POSTN, CYP1B1, CCL2, PEG10, CHAC1, HTRA1, CXCL1, GADD45A, COL16A1,
NOTCH1, MLPH, GCH1, GPX3, CTSZ, SPAG1, SH3TC1, RGS16, GNA11, PTK2B, NXN, PROM1, CCDC92, PHLDA2, TFPI2, AKR1C2, SQLE, AZGP1, MYB, INPP4B, APOD, IPO13, MAGEA4, ACSL3, DEPTOR,
ANGPTL4, ASPN, PCP4, CDH1, SCN3A, HEBP2, COL11A1, RHOBTB3, THBS2, LEF1, CTSD, MSMB, CCNA2, CD7, SORBS2, PARP12, SYNE3, GNAS, RELB, PLEKHM1, CDC42EP3, EPCAM, GATA2, ICAM2, CD38,
MYO6, EMP1, PLPP2, DOCK9, GPRC5A, ALDH3A2, BTF3P11, TTC39A, CCN3, CFB, AKR1C3, TIMP1, PLAAT1, NRCAM, LGALS3BP, ME1, CASD1, NOTCH2, SCD, PTGER4, TACC2, COL10A1, STK26, S100A11, MYC,
ST3GAL5, SMYD3, IER5, PERP, MFGE8, CAPN1, TNFAIP3, JAG1, AKR1C1, STEAP1, SULF1, GPER1, BGN, PLAAT4, SLC12A7, C3orf52, AMIGO2, IKZF1, RBCK1, LGR5, ANGPT1, PDGFRL, DPP4, IKBKE, NOTCH2NLA,
DCN, CMAHP, DDAH1, RGS2, PLAAT3, MYO1B, EML3, SVIL, CTSK, HSD17B12, HSPA6, TSC22D1, COL9A2, GALC, NTM, LTF, DHRS2, POLG2, TIPARP, STK10, CLDN3, MAGEB2, SKIC2, NT5E, TGFA,
AMH, HGD, UCHL3, TAGLN, GREM1, LYN, ARHGAP29, S100P, ADAM23, ICA1, SPOCK1, LIPG, SPOCK2, AKR1B1, NFKBIA, CD55, RALA, ASS1, JAM3, ELN, LRP5, COL6A2, ZC3H12A, TAX1BP3, S100A4,
POLR2I, LCK, PMEPA1, DNAJC12, PLXND1, UGDH, SPRY2, PAPSS2, PNKP, TNIP1, HMOX1, SPATA20, CHIC2, LAMB3, ZDHHC11, CCL5, CLGN, BSCL2, SERINC5, LTBP2, COL4A3, SOD2, TVP23B, HLA-DQA1, VTCN1,
NPR3, DNAJC15, TBCB, TCIM, PITX3, CEBPG, SORL1, LPIN1, PRKCZ, CILP, CREB1, GATA6, ATP13A3, MPC2, IL1B, SGCE, PLK2, ATP10A, CTH, BIRC3, TRIM13, CITED1, P3H2, GCLM

Decreased expression (249):
SELENOP, CXCL14, CA2, ABHD6, GRB7, OLFM1, MAFB, DNAJA3, PBX1, AQP1, RASSF2, DAXX, TMT1A, F13A1, IMPDH2, LYVE1, SLC6A8, RNASE1, WNT5A, A2M, IGFBP5, HNMT, TNC, GATM, TPBG,
IMPA2, CFI, LYZ, HAL, RPS4Y1, PLTP, CAMK2N1, STOM, BAMBI, LMO2, TMEM45A, NRN1, PTPRZ1, VSNL1, LAMP3, ARID4A, RGL1, TNNT1, GSDME, TFPI, NID1, SERPINB3, SPARCL1, AK4, SPRR1B,
CADPS2, OXA1L, SELENBP1, MSX1, CHN1, PDGFD, TMSB15A, ID2, MXI1, NRGN, DIRAS3, CTSG, CLU, KRT1, CSRP3, CDC20, TNFSF10, SERPINB4, MT1E, RAB13, PRDX2, NES, TUBB2A, MNDA, DNASE1L3,
EPAS1, ENPP2, PLEK, HAT1, HELLS, SLC22A4, MYBPC1, NHS, SPRR2B, HILPDA, F2R, CSRP2, SNCA, HBB, UQCRC2, WDFY3, MT1F, BBOX1, DSG1, HLA-DOB, TFDP1, ARG1, RHOA, CD209, SPRR1A,
LRIG1, CLCA2, HSDL2, AKAP7, CPVL, PLP1, SFRP1, EIF1AY, TYRP1, CD93, FOXF1, NTS, ERGIC3, RNF167, RDX, PDE4B, PCNA, IL17RB, CHRDL1, SIRT3, ZNF395, MEIS1, MS4A4A, CRABP1, IGFBP2,
HSD11B1, GPM6B, MT1HL1, TYMS, B3GNT1, PDE2A, ARMCX2, CST3, SPINK5, AMMECR1, MCM2, JPT1, FOLR2, SNCAIP, C7, CHEK2, NPY1R, ITSN1, NUCKS1, SLC1A3, DIO2, SRSF1, SMARCA1, LORICRIN, COL21A1,
MT1G, RBMX, P4HB, FAT4, SLC4A1, RNASE6, CPS1, CRABP2, NUSAP1, COL4A5, MT1H, PTPN13, IGSF3, FRZB, MYO1C, HERC5, SDC2, RPS6KA1, CCK, GPRC5B, ID4, CCL22, SLC16A1, SALL2, UBE2G2,
SYBU, MAF, C1orf54, LRRC17, FYCO1, BCL6, CPOX, PLP2, SUV39H1, SET, CYP26B1, PCLAF, KLF7, FZD1, MTTP, MSL1, KIF3B, TMEM100, NPL, DRC9, TPX2, FCGR2A, FGFR2, CARHSP1, IVNS1ABP,
ABHD5, CD53, C14orf132, RPP14, GALNT6, S100A7, TOP1, BPHL, CXCR4, KRT2, BDH2, RSL1D1, CDK14, PLK1, NTRK2, STAT3, HMGN1, EIF4B, COX15, DHRS9, FHL1, CLIC2, EPRS1, BFAR, SEC14L1,
GDPD2, IRF8, FGFR3, HCP5, MAPK13, DOK5, CHN2, MRPS18B, FSCN1, HEATR1, AMZ2, SAP30, IL1R1, JADE1, LAPTM4B, VDAC1, OPHN1, IGF1, LYPD3, GBP1, EIF3D, GPX1, DDX42, GIMAP4
